# CPC012 MCF7 24H-wortmannin-10.0

Organism: Homo sapiens
Source: Enrichr library LINCS L1000 Chem Pert
Set type: genes differentially expressed after treatment with a drug or compound
Resource: https://clue.io/

Up-regulated or higher (54):
- ACKR4 (atypical chemokine receptor 4)
- ACO2 (aconitase 2)
- ADA (adenosine deaminase)
- ADCY2 (adenylate cyclase 2)
- ADD3 (adducin 3)
- APEX1 (apurinic/apyrimidinic endodeoxyribonuclease 1)
- ARHGAP19 (Rho GTPase activating protein 19)
- ARHGAP22 (Rho GTPase activating protein 22)
- ATP2B3 (ATPase plasma membrane Ca2+ transporting 3)
- ATP6V0E1 (ATPase H+ transporting V0 subunit e1)
- CAV2 (caveolin 2)
- CCNA2 (cyclin A2)
- CD4 (CD4 molecule)
- CLASP2 (cytoplasmic linker associated protein 2)
- CLEC16A (C-type lectin domain containing 16A)
- CLEC4A (C-type lectin domain family 4 member A)
- DICER1 (dicer 1, ribonuclease III)
- DOCK10 (dedicator of cytokinesis 10)
- DPT (dermatopontin)
- DTNA (dystrobrevin alpha)
- DUSP22 (dual specificity phosphatase 22)
- EI24 (EI24 autophagy associated transmembrane protein)
- ELP4 (elongator acetyltransferase complex subunit 4)
- ETV2 (ETS variant transcription factor 2)
- FERMT2 (FERM domain containing kindlin 2)
- FRS2 (fibroblast growth factor receptor substrate 2)
- GGCX (gamma-glutamyl carboxylase)
- GNL3L (G protein nucleolar 3 like)
- HAVCR1 (hepatitis A virus cellular receptor 1)
- HIC2 (HIC ZBTB transcriptional repressor 2)
- HSPA1L (heat shock protein family A (Hsp70) member 1 like)
- HSPH1 (heat shock protein family H (Hsp110) member 1)
- HTR3A (5-hydroxytryptamine receptor 3A)
- IFNGR1 (interferon gamma receptor 1)
- IGHM (immunoglobulin heavy constant mu)
- INTS9 (integrator complex subunit 9)
- ITGB2 (integrin subunit beta 2)
- L1CAM (L1 cell adhesion molecule)
- LMO4 (LIM domain only 4)
- LSM14A (LSM14A mRNA processing body assembly factor)
- MELK (maternal embryonic leucine zipper kinase)
- NEU2 (neuraminidase 2)
- NFIB (nuclear factor I B)
- PNP (purine nucleoside phosphorylase)
- PTPRO (protein tyrosine phosphatase receptor type O)
- RAD50 (RAD50 double strand break repair protein)
- TAF1A (TATA-box binding protein associated factor, RNA polymerase I subunit A)
- TRIM13 (tripartite motif containing 13)
- WASHC3 (WASH complex subunit 3)
- WSB1 (WD repeat and SOCS box containing 1)
- ZNF783 (zinc finger protein 783)
- ZNHIT2 (zinc finger HIT-type containing 2)
- ZWINT (ZW10 interacting kinetochore protein)
- ZXDB (zinc finger X-linked duplicated B)

Down-regulated or lower (90):
DBN1 ETNK1 ADCY1 DEGS1 GDF2 CYP2D6 FRAT2 GNB3 BAD HAMP MYL9 GMIP GUCY1A2 FXYD3 CDH18 CDK16 ANKLE2 CDHR1 CD47 KIFBP OXCT1 ARL1 HROB TFDP1 FGFR2
ALOX12 AKR1B1 APAF1 FGF18 COL5A1 ERLIN1 CD7 SATB1 LSR BTBD7 ALOX12B EED DAXX EGFR GFI1B PIGH AMH GPR25 TGFBR2 TIMM17B H2AZ2 ATP2B4 GPX7 SINHCAF DUSP3
SNCA IPO9 ATP2B3 PSME2 CENPA PLOD3 GABRG2 CD86 BRCA2 CES3 ARHGAP26 CEP97 CDKL5 ATP6V0A1 DTNB STAT5B GRN CD84 CREBL2 CIAO3 EIF4EBP1 ASB1 TMEM258 ACTB NUSAP1
ATP6V1D CALR CLDN9 ESRRA FERMT2 ACTA1 ELMO1 ASGR2 ACOT13 DCAKD ZC2HC1C GUCA2B GRK3 BTN3A1 PAFAH1B3
